Organism: Homo sapiens
Source: Harmonizome dataset LINCS L1000 CMAP Chemical Perturbation Consensus Signatures
Set type: small molecule perturbation
Association: gene-small molecule associations by differential expression of gene following small molecule perturbation
Measurement: gene expression by L1000 assay

Increased expression (7):
TESPA1, DLAT, PRKCH, XIC, R3HDM1, TRAF3, EPB41L4B

Decreased expression (13):
SRC, ZDHHC8BP, TBXT, STYK1, CNTN2, SMTN, ATP1A2, NEFH, FGF2, FICD, DDX3Y, IFNA6, TINAGL1

Set: BRD-K15489726
